CPC002 HCC515 24H-mg-132-10.0
Homo sapiens, Enrichr library LINCS L1000 Chem Pert

Set type: genes differentially expressed after treatment with a drug or compound
Resource: https://clue.io/

Up-regulated or higher (120):
ABCA4 ABL1 ABRAXAS2 ACKR4 ADARB1 AGGF1 AGO2 AGRN AKR1C2 AKR7A2 AMZ2 APEH ARF6 ARHGAP28 ASMTL ASPH ATP5F1D ATP6V1E1 ATXN10 BBX BCL6 BEX4 BSPRY CALU CASP1
CBFA2T2 CCDC90B CCL25 CCND1 CDHR1 CDKL1 CFH CLDN7 CNTN1 CNTNAP2 COL1A1 CRABP1 CRISP1 CST8 CTBP1 DCAF11 DERA DHRS7 DICER1 DPM2 DPY19L1 DPYSL3 DTL DTNA DTWD1
EDEM3 EHD1 EIF4E ELP4 EMC7 EPB41L3 ERBB3 ERBIN ESR1 FRS2 GADD45A GPR107 GRN GSK3A GTF2H3 GTPBP1 HAVCR1 HEMK1 HFE HIGD1B HNF4G HOXB8 HSP90B1 HSPH1 IFT122
IGHM ITGB4 KHDRBS3 LINC00588 LMO4 MAP2K2 MEIS3P1 MELK MPIG6B MTMR7 NBR1 NCR3 NFATC3 NOL3 NREP PDGFRA PHGDH PHKB PMM2 PNMA2 POU5F1P4 PPAN PRY PTK2B PTN
PTPRF PWP1 PXDC1 RAP1GAP REG1CP RHO SEC63 SSBP2 STIMATE SYK TAF4 TANK TBC1D9 TKFC TLCD3A UBE3B VWA7 ZNF586 ZNF821 ZNF91

Down-regulated or lower (192):
ABCE1, ABCF2, ABCG1, ABHD2, ACOT7, ACTB, ADAM22, ADAMTS7, ADCY9, ADGRE3, ADO, ADRB1, AFF1, AGER, AKT3, ALDH6A1, ALG12, AMD1, AMH, ANK1, ANK2, ANKLE2, ANKRD2, ANXA2P3, APAF1,
APMAP, APPBP2, ARHGDIB, ARID4B, ARL1, ARMC8, ARSB, ARTN, ASB1, ASTN1, ATF5, ATP2A3, ATP5MJ, ATP6V0A1, ATP6V0E1, ATP6V1D, ATP9A, BAD, BAX, BCAR3, BCL6, BCLAF1, BICD2, BID, BLMH,
BLOC1S1, BRD3, BTF3, C2CD2, CACNA1I, CACNG1, CACYBP, CAD, CALM1, CALU, CAPN10, CASK, CASKIN2, CCL5, CD4, CD47, CD55, CDC14A, CDC14B, CDC16, CDH2, CDK19, CDK2, CDKL5, CENPA,
CES3, CHKB, CHRNA5, CLDN9, CNOT4, CNOT7, COMMD8, COPB2, CPNE3, CTRL, DAXX, DBN1, DDX43, DEGS1, DENR, DLX4, DNASE2, DPT, DUSP3, EGFR, EHMT1, EIF4G1, ELMO1, ENPP1, EYA2,
F3, FAM50A, FASTKD5, FER, FERMT2, FGF18, FGFR1, FOLH1, FUBP1, FXR1, GABRG2, GAD2, GAPDH, GARNL3, GATA3, GCLC, GFI1B, GFRA3, GH1, GML, GOLGA7, GP2, GPATCH3, GPLD1, GPRASP3,
GRB10, GRM8, GTF2A1, GUCA2B, GUCY1A2, H2AC8, H2BC5, HCN2, HESX1, HFE, HLA-DMA, HLA-DRA, HNRNPC, IDH2, IHH, IKBKB, IKBKE, IL1B, IL27RA, IMPDH1, IPO9, ITGB5, JMJD6, KCNJ5, KCNK15,
KCNK5, KIF14, KYAT3, LAGE3, LAMA3, LINC01565, LSR, MTCL1, NPRL3, NR1H2, ODAD2, OR10J1, OXCT1, PAICS, PCM1, PIGB, POP4, PPP1R13B, PPP1R14B, PSME2, PSMG1, PSPH, PTK2, PTPN21, RAB27A,
RAB3GAP1, RASA1, RPN1, RPS6KA1, RRN3, SHC1, SNHG20, STAT5B, TALDO1, TANC2, TIMM17B, TMEM109, TMEM230, TXNL4B, WASF3, XBP1, ZC2HC1C
